# BRD-K13390322_AT-7519_PC3_24_h_3.33_um

Organism: Homo sapiens
Source: Harmonizome dataset LINCS L1000 CMAP Signatures of Differentially Expressed Genes for Small Molecules
Set type: small molecule perturbation
Association: gene-small molecule associations by differential expression of gene following small molecule perturbation
Measurement: gene expression by L1000 assay

Increased expression (143):
- 1060P11.3
- ACKR1 (atypical chemokine receptor 1 (Duffy blood group))
- ADA2 (adenosine deaminase 2)
- ADAMTS1 (ADAM metallopeptidase with thrombospondin type 1 motif 1)
- ADH1B (alcohol dehydrogenase 1B (class I), beta polypeptide)
- ALDH1A1 (aldehyde dehydrogenase 1 family member A1)
- ALDH1A2 (aldehyde dehydrogenase 1 family member A2)
- ALDH2 (aldehyde dehydrogenase 2 family member)
- ALDOB (aldolase, fructose-bisphosphate B)
- AMFR (autocrine motility factor receptor)
- APOC2 (apolipoprotein C2)
- AQP1 (aquaporin 1 (Colton blood group))
- ASPN (asporin)
- ATP6V1D (ATPase H+ transporting V1 subunit D)
- BHLHE40 (basic helix-loop-helix family member e40)
- BHMT2 (betaine--homocysteine S-methyltransferase 2)
- BTG2 (BTG anti-proliferation factor 2)
- C1R (complement C1r)
- C1S (complement C1s)
- CADM1 (cell adhesion molecule 1)
- CALD1 (caldesmon 1)
- CCL20 (C-C motif chemokine ligand 20)
- CCL21 (C-C motif chemokine ligand 21)
- CCL8 (C-C motif chemokine ligand 8)
- CCN1 (cellular communication network factor 1)
- CD14 (CD14 molecule)
- CD38 (CD38 molecule)
- CD48 (CD48 molecule)
- CD96 (CD96 molecule)
- CDH2 (cadherin 2)
- CDK6 (cyclin dependent kinase 6)
- CES1 (carboxylesterase 1)
- CFI (complement factor I)
- CHI3L1 (chitinase 3 like 1)
- CILP (cartilage intermediate layer protein)
- CLU (clusterin)
- COL1A1 (collagen type I alpha 1 chain)
- COL6A1 (collagen type VI alpha 1 chain)
- COPZ2 (coat protein complex I subunit zeta 2)
- CPE (carboxypeptidase E)
- CPM (carboxypeptidase M)
- CPVL (carboxypeptidase vitellogenic like)
- CXCL8 (C-X-C motif chemokine ligand 8)
- CYBA (cytochrome b-245 alpha chain)
- DACT1 (dishevelled binding antagonist of beta catenin 1)
- DEFA4 (defensin alpha 4)
- DENND2D (DENN domain containing 2D)
- DIO1 (iodothyronine deiodinase 1)
- DLC1 (DLC1 Rho GTPase activating protein)
- DMD (dystrophin)
- DUSP14 (dual specificity phosphatase 14)
- EFEMP1 (EGF-like fibulin extracellular matrix protein 1)
- EGR1 (early growth response 1)
- EGR3 (early growth response 3)
- EIF5A (eukaryotic translation initiation factor 5A)
- ENPP2 (ectonucleotide pyrophosphatase/phosphodiesterase 2)
- ETS1 (ETS proto-oncogene 1, transcription factor)
- FASTKD5 (FASTK mitochondrial RNA regulator 5)
- FGFR3 (fibroblast growth factor receptor 3)
- FLRT2 (fibronectin leucine rich transmembrane protein 2)
- FMO1 (flavin containing dimethylaniline monoxygenase 1)
- FMO2 (flavin containing dimethylaniline monoxygenase 2)
- FOS (Fos proto-oncogene, AP-1 transcription factor subunit)
- FUCA1 (alpha-L-fucosidase 1)
- GADD45B (growth arrest and DNA damage inducible beta)
- GATM (glycine amidinotransferase)
- GCLC (glutamate-cysteine ligase catalytic subunit)
- GLUL (glutamate-ammonia ligase)
- GNG7 (G protein subunit gamma 7)
- GPR183 (G protein-coupled receptor 183)
- GPX3 (glutathione peroxidase 3)
- GSTA1 (glutathione S-transferase alpha 1)
- GSTM3 (glutathione S-transferase mu 3)
- H1-2 (H1.2 linker histone, cluster member)
- HLA-DQA1 (major histocompatibility complex, class II, DQ alpha 1)
- HSPA1A (heat shock protein family A (Hsp70) member 1A)
- IFI27 (interferon alpha inducible protein 27)
- IGF1 (insulin like growth factor 1)
- IGFBP3 (insulin like growth factor binding protein 3)
- IGFBP7 (insulin like growth factor binding protein 7)
- ITM2A (integral membrane protein 2A)
- LAMP3 (lysosome associated membrane protein 3)
- LAMP5 (lysosome associated membrane protein 5)
- LAPTM4B (lysosomal protein transmembrane 4 beta)
- LEF1 (lymphoid enhancer binding factor 1)
- LRRC17 (leucine rich repeat containing 17)
- MAGEA3 (MAGE family member A3)
- MAGEA6 (MAGE family member A6)
- MAOB (monoamine oxidase B)
- ME2 (malic enzyme 2)
- MGP (matrix Gla protein)
- MMP9 (matrix metallopeptidase 9)
- MPPED2 (metallophosphoesterase domain containing 2)
- MSX1 (msh homeobox 1)
- MT1E (metallothionein 1E)
- MXRA5 (matrix remodeling associated 5)
- MXRA7 (matrix remodeling associated 7)
- MYLK (myosin light chain kinase)
- NID2 (nidogen 2)
- NPL (N-acetylneuraminate pyruvate lyase)
- ORM1 (orosomucoid 1)
- PCSK5 (proprotein convertase subtilisin/kexin type 5)
- PDGFD (platelet derived growth factor D)
- PECAM1 (platelet and endothelial cell adhesion molecule 1)
- PEG3 (paternally expressed 3)
- PELI2 (pellino E3 ubiquitin protein ligase family member 2)
- PLA2G2A (phospholipase A2 group IIA)
- PLOD2 (procollagen-lysine,2-oxoglutarate 5-dioxygenase 2)
- PSENEN (presenilin enhancer, gamma-secretase subunit)
- PTGS1 (prostaglandin-endoperoxide synthase 1)
- QPCT (glutaminyl-peptide cyclotransferase)
- RARRES2 (retinoic acid receptor responder 2)
- RELB (RELB proto-oncogene, NF-kB subunit)
- RRAGD (Ras related GTP binding D)
- SCG2 (secretogranin II)
- SCG5 (secretogranin V)
- SCGB2A1 (secretoglobin family 2A member 1)
- SDC2 (syndecan 2)
- SELENOP (selenoprotein P)
- SERPINA1 (serpin family A member 1)
- SERPINA3 (serpin family A member 3)
- SERPINA5 (serpin family A member 5)
- SERPINF1 (serpin family F member 1)
- SFRP4 (secreted frizzled related protein 4)
- SH2D1A (SH2 domain containing 1A)
- SLC39A6 (solute carrier family 39 member 6)
- SOD2 (superoxide dismutase 2)
- SPARCL1 (SPARC like 1)
- SSBP2 (single stranded DNA binding protein 2)
- TICAM1 (TIR domain containing adaptor molecule 1)
- TMBIM6 (transmembrane BAX inhibitor motif containing 6)
- TMT1A (thiol methyltransferase 1A)
- TNFAIP3 (TNF alpha induced protein 3)
- TRAC (T cell receptor alpha constant)
- TRBC1 (T cell receptor beta constant 1)
- TSPAN7 (tetraspanin 7)
- TUSC3 (tumor suppressor candidate 3)
- UCHL1 (ubiquitin C-terminal hydrolase L1)
- UCP2 (uncoupling protein 2)
- VAV3 (vav guanine nucleotide exchange factor 3)
- XIST (X inactive specific transcript)
- ZNF331 (zinc finger protein 331)
- ZSCAN18 (zinc finger and SCAN domain containing 18)

Decreased expression (43):
XPO1, KEAP1, PTPN12, OSBPL10, CBR3, CPA3, CCNG2, YBX3, SKP2, TCF7L2, SLC38A2, AXIN1, SLC1A1, HSPA8, KCNN4, CEACAM5, SLC5A3, PPP3CA, PDCD10, MKNK2, HOPX, DCK, PCNA, POLE2, SLCO4A1,
SPRR1A, FERMT1, ADRB2, TXNDC9, RIN2, BTG1, RAP2A, HPGD, PNP, MTERF3, CTBP2, CDC25B, CANT1, WASHC4, PDHX, EHF, ITGA6, PDS5A
